Gene list: moxisylyte-7255
Species: Homo sapiens
Database: Harmonizome dataset CMAP Signatures of Differentially Expressed Genes for Small Molecules
Set type: small molecule perturbation
Association: gene-small molecule associations by differential expression of gene following small molecule perturbation
Measurement: gene expression by microarray

Increased expression (98):
ANOS1, AP1M2, ARHGEF28, B4GALT6, BCL11B, BCL2L11, BCR, BNIP1, BTBD7, C1orf116, CA9, CALB1, CARD10, CCN1, CCN2, CCZ1, CDC14B, CLN6, CLUHP3, COX15, CTDSPL, CWF19L1, CXCL3, DENND3, DGKQ,
DHRS12, DIAPH1, DIMT1, DIPK1A, DNMT3B, EGR4, EHHADH, EPHB2, ERP44, FGF2, FLT1, GNS, GUCY1B1, HOMER3, KLHL20, KLHL22, KRT34, LIME1, LRRC41, LSS, MAPK14, MAPK7, MBNL2, MCF2L, MMP14,
MR1, MYOF, NAB2, NPAS1, NPY6RP, NRF1, NRP1, OR2F1, PAFAH2, PDLIM5, PELI1, POU5F1B, PRF1, PSMD5, PTGER3, RARG, RELB, RNF126P1, RNF6, RPL7, RUSC2, SBNO2, SCN10A, SIPA1L3, SLC16A3,
SLC35A2, SLC44A1, SLC5A2, SMARCA2, SPATA2L, SPTLC2, STIM1, TGFB2, TMCC1, TMEFF1, TMEM70, TNFAIP2, TNFRSF11B, TRMT2A, TSC22D2, TTLL7, USP20, WNT7A, WWC1, XIAP, ZBTB22, ZNF276, ZNF93

Decreased expression (100):
ANKFY1, ARAP3, ARHGEF3, ATG16L1, AUH, AXIN1, BAP1, BBS4, BPHL, CADPS2, CBR4, CCDC88C, CHKB, CNTNAP1, COMMD10, DDIT4, DRC8, EDEM1, EGLN2, EN1, ERCC5, EVPL, FBXO2, FBXO46, FCHO1,
FHOD1, FXN, GALE, GCA, GLCE, GLI3, GTF3C5, GTPBP6, GYS1, HERC5, HSPB8, IMPDH1, IP6K2, ITM2C, KIAA0894, KIF18A, KLF7, LGR4, LZTR1, MBIP, MFGE8, MORC3, MTHFD2L, NALF1, NAPG,
NDE1, NMB, NTSR1, NUP42, OPLAH, ORAI3, P2RX5, PALMD, PARP16, PEX12, PID1, PILRB, PIN1, PITPNM1, PLA2G4A, PLA2G7, PRKCD, PTPN13, RANBP17, RASSF8, RBL1, RPGR, RPL13P5, RPL23AP32, SERINC5,
SESN1, SLC25A23, SMPDL3A, SMU1, SOX12, SRGAP2, TCTN2, TGFB3, TGFBI, TMEM132A, TPST2, TRAIP, TRAPPC11, TRIM21, TSC1, TTC17, UBTD1, XRCC1, ZFYVE16, ZNF14, ZNF230, ZNF33B, ZNF415, ZNF562, ZNF85
